Organism: Homo sapiens
Source: Harmonizome dataset LINCS L1000 CMAP Signatures of Differentially Expressed Genes for Small Molecules
Set type: small molecule perturbation
Association: gene-small molecule associations by differential expression of gene following small molecule perturbation
Measurement: gene expression by L1000 assay

Increased expression (114):
1060P11.3, APOD, AREG, ARID4B, ATF3, BEX1, BHLHE41, BTG1, BTG2, CADM1, CCL2, CCN1, CCNL1, CD24, CD36, CDKN2AIP, CEBPB, CHI3L1, CHIC2, CLDN3, COL10A1, CTSK, CYLD, CYP1B1, DCN,
DDIT3, DST, DUSP1, DUSP5, DUSP6, EGR1, EGR2, EGR3, F5, FAM13A, FHL2, FOSB, GABRP, GADD45B, GDF15, GEM, GPX1, GSPT2, H1-2, H2AC6, H2BC12, H2BC12L, H2BC4, H2BC5, H2BC6,
H2BC8, H3C10, H4C8, HES1, ICAM1, IER2, IER3, IL13RA2, IRF9, ISG20, JUN, JUNB, KDM5B, KLF10, KRT14, KRT23, LAMP5, LPAR6, LUM, MAFF, MAP7, MCL1, MS4A1, MT1E, MYC,
NR4A1, NRIP1, NUP58, P4HTM, PDLIM5, PHLDA1, PIK3IP1, PNKP, PPM1B, PPP1R15A, PTPRO, QPCT, RELB, RLF, RNMT, RRP8, SAT1, SDCBP, SFRP1, SLC38A2, SLCO4A1, SNHG32, SOX9, SQSTM1, STC2,
STX1A, SWAP70, TFF1, TGIF1, TIPARP, TMEM158, TNFRSF11B, TNFRSF12A, TSC22D1, TXNIP, VCL, WEE1, XIST, ZFP36

Decreased expression (89):
ADCY9, ADGRA3, ADH5, AKR1C1, ANPEP, APBB2, ATP6V0E2, B3GNT1, BAG2, C3, CACYBP, CALM1, CALU, CAV1, CAV2, CBS, CBX3, CCND1, CD93, CERK, CFB, CNN1, COL18A1, COL4A1, COL4A2,
COL5A1, CPT1A, DAG1, DES, ECI2, ERBB3, FABP1, FABP5, FGFR3, FHOD3, FKBP9, FNBP1, GAS2L1, GNA11, HCLS1, HSPA1A, JADE2, KANK2, KCNMA1, KIAA0232, LAPTM4B, LIPA, LSM5, MAP1B, MCAM,
ME1, MLLT11, NACC2, NAGA, NID1, NT5DC2, PARP1, PCK1, PEBP1, PIP4K2B, PIR, PKP4, PLCB3, PODXL, PPP1R3C, PTGIS, PXDN, PXMP2, REEP5, RPS11, RXRA, SAC3D1, SEMA3F, SKP2, SLC22A5,
SLC26A2, SLC39A8, SLC4A4, SLC7A11, SLC7A5, SORBS1, SYNM, TBC1D16, TBL1X, TFDP1, TUBB6, TXN, TYMS, ZFTA

Gene set: BRD-U33728988_-666_A375_6.0_h_10.0_um
